# tonzonium bromide-5678

Organism: Homo sapiens
Source: Enrichr library Old CMAP
Set type: genes differentially expressed after treatment with a drug or compound
Resource: http://www.broadinstitute.org/cmap/

Up-regulated or higher (100):
- ADORA1 (adenosine A1 receptor)
- ATF3 (activating transcription factor 3)
- CCNG2 (cyclin G2)
- CD1E (CD1e molecule)
- CEACAM3 (CEA cell adhesion molecule 3)
- CEP135 (centrosomal protein 135)
- CHAC1 (ChaC glutathione specific gamma-glutamylcyclotransferase 1)
- CHM (CHM Rab escort protein)
- CLCN6 (Cl-/H+ antiporter 6)
- CLDN15 (claudin 15)
- CNGB1 (cyclic nucleotide gated channel subunit beta 1)
- CNTNAP2 (contactin associated protein 2)
- COPZ2 (coat protein complex I subunit zeta 2)
- CSHL1 (chorionic somatomammotropin hormone like 1)
- CXCR4 (C-X-C motif chemokine receptor 4)
- CYP1A1 (cytochrome P450 family 1 subfamily A member 1)
- DDIT3 (DNA damage inducible transcript 3)
- DDIT4 (DNA damage inducible transcript 4)
- DGKB (diacylglycerol kinase beta)
- DSCAM (DS cell adhesion molecule)
- EDA (ectodysplasin A)
- EGR1 (early growth response 1)
- EGR3 (early growth response 3)
- EPM2A (EPM2A glucan phosphatase, laforin)
- ERN2 (endoplasmic reticulum to nucleus signaling 2)
- FBXL8 (F-box and leucine rich repeat protein 8)
- FBXO40 (F-box protein 40)
- FGD1 (FYVE, RhoGEF and PH domain containing 1)
- FGF21 (fibroblast growth factor 21)
- GADD45G (growth arrest and DNA damage inducible gamma)
- GEM (GTP binding protein overexpressed in skeletal muscle)
- GNAO1 (G protein subunit alpha o1)
- GNG11 (G protein subunit gamma 11)
- GPNMB (glycoprotein nmb)
- GPR157 (G protein-coupled receptor 157)
- GPR45 (G protein-coupled receptor 45)
- HAPLN1 (hyaluronan and proteoglycan link protein 1)
- HCN4 (hyperpolarization activated cyclic nucleotide gated potassium channel 4)
- HIPK2 (homeodomain interacting protein kinase 2)
- HMOX1 (heme oxygenase 1)
- HOXB2 (homeobox B2)
- HSPA6 (heat shock protein family A (Hsp70) member 6)
- INHBE (inhibin subunit beta E)
- INSIG1 (insulin induced gene 1)
- IRS2 (insulin receptor substrate 2)
- ITM2A (integral membrane protein 2A)
- KLF2 (KLF transcription factor 2)
- KLHL24 (kelch like family member 24)
- KRT12 (keratin 12)
- LHX2 (LIM homeobox 2)
- LOC100291367
- LOC390998
- LOXL3 (lysyl oxidase like 3)
- LPIN1 (lipin 1)
- MAFF (MAF bZIP transcription factor F)
- MAPK8 (mitogen-activated protein kinase 8)
- MAPRE3 (microtubule associated protein RP/EB family member 3)
- MARS1 (methionyl-tRNA synthetase 1)
- MEF2C (myocyte enhancer factor 2C)
- MMP13 (matrix metallopeptidase 13)
- MMP25 (matrix metallopeptidase 25)
- MMP3 (matrix metallopeptidase 3)
- MT1F (metallothionein 1F)
- MTMR7 (myotubularin related protein 7)
- NCOR2 (nuclear receptor corepressor 2)
- NID1 (nidogen 1)
- NR4A2 (nuclear receptor subfamily 4 group A member 2)
- NRG1 (neuregulin 1)
- NUPR1 (nuclear protein 1, transcriptional regulator)
- NYNRIN (NYN domain and retroviral integrase containing)
- OASL (2'-5'-oligoadenylate synthetase like)
- OBSCN (obscurin, cytoskeletal calmodulin and titin-interacting RhoGEF)
- OR10C1 (olfactory receptor family 10 subfamily C member 1)
- PER1 (period circadian regulator 1)
- PIK3IP1 (phosphoinositide-3-kinase interacting protein 1)
- PLEKHO2 (pleckstrin homology domain containing O2)
- PLVAP (plasmalemma vesicle associated protein)
- POU1F1 (POU class 1 homeobox 1)
- PPP1R9A (protein phosphatase 1 regulatory subunit 9A)
- RORA (RAR related orphan receptor A)
- SGSM3 (small G protein signaling modulator 3)
- SHANK2 (SH3 and multiple ankyrin repeat domains 2)
- SLC10A1 (solute carrier family 10 member 1)
- SLC35E2A (solute carrier family 35 member E2A (pseudogene))
- SLC7A11 (solute carrier family 7 member 11)
- SYNE3 (spectrin repeat containing nuclear envelope family member 3)
- TDRKH (tudor and KH domain containing)
- TENT5C (terminal nucleotidyltransferase 5C)
- TMEM242 (transmembrane protein 242)
- TNFAIP3 (TNF alpha induced protein 3)
- TRIM2 (tripartite motif containing 2)
- TRO (trophinin)
- TSC22D2 (TSC22 domain family member 2)
- UBE2B (ubiquitin conjugating enzyme E2 B)
- USB1 (U6 snRNA biogenesis phosphodiesterase 1)
- VEGFA (vascular endothelial growth factor A)
- VLDLR (very low density lipoprotein receptor)
- VPS9D1 (VPS9 domain containing 1)
- ZFP36L1 (ZFP36 like 1 zinc finger CCCH-type)
- ZZEF1 (zinc finger ZZ-type and EF-hand domain containing 1)

Down-regulated or lower (100):
- ACTR3B (actin related protein 3B)
- AGMAT (agmatinase (putative))
- ALDH1B1 (aldehyde dehydrogenase 1 family member B1)
- APBB3 (amyloid beta precursor protein binding family B member 3)
- BMAL2 (basic helix-loop-helix ARNT like 2)
- BMP15 (bone morphogenetic protein 15)
- BST2 (bone marrow stromal cell antigen 2)
- CA11 (carbonic anhydrase 11 (inactive))
- CAMTA1 (calmodulin binding transcription activator 1)
- CCDC121 (coiled-coil domain containing 121)
- CCT6B (chaperonin containing TCP1 subunit 6B)
- CDHR2 (cadherin related family member 2)
- CGA (glycoprotein hormones, alpha polypeptide)
- CGREF1 (cell growth regulator with EF-hand domain 1)
- CIDEC (cell death inducing DFFA like effector c)
- CLCF1 (cardiotrophin like cytokine factor 1)
- CLDN9 (claudin 9)
- CORO1A (coronin 1A)
- CRABP1 (cellular retinoic acid binding protein 1)
- DDX31 (DEAD-box helicase 31)
- DGAT1 (diacylglycerol O-acyltransferase 1)
- EGLN3 (egl-9 family hypoxia inducible factor 3)
- ELOVL4 (ELOVL fatty acid elongase 4)
- ELP6 (elongator acetyltransferase complex subunit 6)
- EN2 (engrailed homeobox 2)
- ERCC4 (ERCC excision repair 4, endonuclease catalytic subunit)
- ERCC6 (ERCC excision repair 6, chromatin remodeling factor)
- FAM184A (family with sequence similarity 184 member A)
- FOXRED2 (FAD dependent oxidoreductase domain containing 2)
- GRAMD4 (GRAM domain containing 4)
- GTF2I (general transcription factor IIi)
- HERC6 (HECT and RLD domain containing E3 ubiquitin protein ligase family member 6)
- HLA-DRB1 (major histocompatibility complex, class II, DR beta 1)
- HOXD11 (homeobox D11)
- HS3ST3A1 (heparan sulfate-glucosamine 3-sulfotransferase 3A1)
- IDI2-AS1 (IDI2 antisense RNA 1)
- IFT54 (intraflagellar transport 54)
- IGFBP6 (insulin like growth factor binding protein 6)
- KCNK15 (potassium two pore domain channel subfamily K member 15)
- KDM5C (lysine demethylase 5C)
- LAIR2 (leukocyte associated immunoglobulin like receptor 2)
- LOC100291860
- LOC100293559
- LOC642236
- LSM14B (LSM family member 14B)
- MMP2 (matrix metallopeptidase 2)
- MUL1 (mitochondrial E3 ubiquitin protein ligase 1)
- NDE1 (nudE neurodevelopment protein 1)
- NIPAL2 (NIPA like domain containing 2)
- NOCT (nocturnin)
- NPFFR1 (neuropeptide FF receptor 1)
- NPIPB3 (nuclear pore complex interacting protein family member B3)
- OSMR (oncostatin M receptor)
- PCOTH (prostate and testis expressed opposite C1QTNF9B and MIPEP)
- PIGQ (phosphatidylinositol glycan anchor biosynthesis class Q)
- PLA2G15 (phospholipase A2 group XV)
- PODNL1 (podocan like 1)
- PPAN (peter pan homolog)
- PRELID3A (PRELI domain containing 3A)
- PRRG4 (proline rich and Gla domain 4)
- PTPN14 (protein tyrosine phosphatase non-receptor type 14)
- PTPRE (protein tyrosine phosphatase receptor type E)
- RASSF8 (Ras association domain family member 8)
- RHBDF2 (rhomboid 5 homolog 2)
- RIBC2 (RIB43A domain with coiled-coils 2)
- RIPK1 (receptor interacting serine/threonine kinase 1)
- RWDD2A (RWD domain containing 2A)
- S100A9 (S100 calcium binding protein A9)
- SAP30L-AS1 (SAP30L and GALNT10 antisense RNA 1)
- SCGB2A2 (secretoglobin family 2A member 2)
- SCRN3 (secernin 3)
- SLC12A9 (solute carrier family 12 member 9)
- SLC22A4 (solute carrier family 22 member 4)
- SLC38A12 (solute carrier family 38 member 12)
- SLC9A8 (solute carrier family 9 member A8)
- SPINK4 (serine peptidase inhibitor Kazal type 4)
- SPINK5 (serine peptidase inhibitor Kazal type 5)
- SPSB1 (splA/ryanodine receptor domain and SOCS box containing 1)
- SREK1IP1 (SREK1 interacting protein 1)
- STAG3 (STAG3 cohesin complex component)
- STAG3L4 (STAG3 cohesin complex component like 4 (pseudogene))
- SYNC (syncoilin, intermediate filament protein)
- TASL (TLR adaptor interacting with endolysosomal SLC15A4)
- TBC1D17 (TBC1 domain family member 17)
- TBR1 (T-box brain transcription factor 1)
- THRAP3 (thyroid hormone receptor associated protein 3)
- TRAF2 (TNF receptor associated factor 2)
- TREM1 (triggering receptor expressed on myeloid cells 1)
- TUT1 (terminal uridylyl transferase 1, U6 snRNA-specific)
- ULBP2 (UL16 binding protein 2)
- UNC119 (unc-119 lipid binding chaperone)
- VEZT (vezatin, adherens junctions transmembrane protein)
- WDR4 (WDR4 tRNA N7-guanosine methyltransferase non-catalytic subunit)
- ZC3H3 (zinc finger CCCH-type containing 3)
- ZMYM1 (zinc finger MYM-type containing 1)
- ZNF134 (zinc finger protein 134)
- ZNF136 (zinc finger protein 136)
- ZNF428 (zinc finger protein 428)
- ZNF74 (zinc finger protein 74)
- ZNF787 (zinc finger protein 787)
